Organism: Homo sapiens
Source: Enrichr library Proteomics Drug Atlas 2023
Set type: proteins whose abundance changes after treatment with a compound
Resource: https://www.nature.com/articles/s41587-022-01539-0

Up-regulated or higher (146):
ADAM22 ADGRA3 ADGRF1 ALDH1A2 ALDH1A3 ALDH1L2 ALPK1 ALPK3 ANK2 ARHGDIB ARHGEF4 ASTE1 ATP6V1F ATP9A B2M BAD BAHCC1 BBS9 CBARP CCDC150 CHSY3 CIAO2B COL14A1 COMMD2 CPEB2
CREG1 CRTC3 CTNND2 CYP1A1 DCAF5 DDIT4 DEF8 DGKE ELOC EPB41L1 ERVK3-1 EVL FAM117B FAM171A2 FAT4 FKBP1A FKTN FZD1 FZR1 GGACT GLI2 GLMP GNAI2 GPATCH3 GREB1L
HAS3 HBB HEATR5A HGH1 HIPK1 HMGB2 IGF1R JOSD1 KDM5B KIF27 KLHL23 KLHL8 KMT2B KPNA5 LAMA3 LMBRD1 LRFN3 LRRC58 LSM10 MAP7D3 MAPK8 MAT1A MCOLN2 MIDN MT2A
N4BP2L2 NAP1L1 NEIL1 NF1 NIN NIPA1 NIPSNAP1 NKX2-8 NR1D2 NXT1 OGFOD3 PDE9A PIK3C2B PIP PLEKHA3 PLEKHA8 PLEKHG3 PPP2R2D PSIP1 PSMA8 PWWP3A RAD1 RANBP17 RBBP4 RBPJL
RCHY1 RELCH RNF26 RPL14 RPL37A RPS19BP1 S100A2 SEMA4F SEMA6B SEMA7A SERPINC1 SET SLC16A6 SLC26A11 SLC39A4 SLC6A8 SPC24 SPIRE2 SPPL2B SUMO1 TCAIM TCTN2 TEX15 TFAP4 TJP1
TM2D3 TMCO4 TMEM184A TMEM39B TMPO TNFRSF12A TNFRSF1A TPCN1 TRAF3 TYRO3 UBE2D3 UGCG VEZF1 VSIG10 ZCCHC10 ZNF121 ZNF503 ZNF655 ZNF729 ZNF845 ZNF888

Down-regulated or lower (144):
ABCB11, ABHD2, AFF1, AHI1, AHR, AMACR, AMOTL1, ANKRD13B, ANTXR1, ARG2, ARL16, ATL1, ATP13A2, ATP23, ATP5PF, ATXN3, BBS4, BCLAF3, BMP1, BORCS5, C2CD3, CASTOR2, CBY1, CD320, CDC25A,
CDC42EP3, CDKN1A, CDKN1C, CEP104, CIB1, CKM, CLN3, CLN8, CLTA, CNEP1R1, CPN1, CPPED1, CST6, CTHRC1, CYB5D2, DMTF1, DNAAF3, DNAH12, DNASE2, DYNC2LI1, ERCC8, ETV5, FAM221A, FAM8A1, FAN1,
FBXW2, FCHSD1, FGGY, FN1, GMCL2, GPATCH2L, GPR161, HAL, HBA1, HYLS1, IGFBP3, IGSF8, IL13RA1, IMPA2, IP6K2, IRX4, MAP2K5, MAPKBP1, MCFD2, MDM2, METRN, METRNL, MID2, MIEF1, MRNIP,
MRPL50, MTSS2, MYH15, NEBL, NPTXR, PDCD4, PGPEP1, PHLDB3, PIP4P2, PKHD1L1, PLSCR1, PNKD, POMP, PPME1, PRPF40B, PTPRD, PXDN, QTGAL, R3HDM2, RAB19, RAB22A, RAB33B, RAC3, RASSF5, RGP1,
RMDN2, RPP21, RUBCN, S100A14, SCAND1, SCO1, SENP7, SERAC1, SERPINI1, SESN2, SESTD1, SFR1, SGSH, SLC37A1, SLC38A5, SLC39A3, SLC45A1, SNX29, SPIDR, STARD13, STK33, SYK, TADA2A, TANC2, TBPL2,
TCEA2, TIAM2, TINAGL1, TMEM160, TMEM38B, TNFAIP1, TNFSF9, TNKS2, TNNI3, TOB1, TPRG1L, TROAP, TSPAN3, TTC39C, ZC3H10, ZNF37A, ZNF430, ZNF431, ZRSR2

Set: XEN445
